Set: ZFP82
Species: Homo sapiens
Database: Harmonizome dataset CM4AI KOLF21J CRISPRi Gene Perturbation Atlas
Description: ZFP82 zinc finger protein.  (NCBI Entrez Gene Database, 284406)
Set type: gene perturbation
Association: gene-gene perturbation associations by differential expression of gene A following perturbation of gene B
Measurement: gene expression by RNA-seq

Increased expression (196):
GJB5 RNF113B PLCD4 TTLL8 GRXCR1 PRAP1 B4GALNT1 TRIM10 SMPX PRM1 RIIAD1 ABCA4 OASL SPAG6 CTAGE9 CIBAR2 CASP4 PLIN1 AZGP1 TARP IGFL2 TREM1 SLC6A3 FOXD1 OR5H6
CST11 LILRA4 MAGEB2 CXorf65 RCSD1 EPHB3 RTP3 SPACA5 HMX1 HMX3 TAS2R19 LBX2 NAA11 NUDT18 TMEM71 FSCN2 BSX TPSD1 SUSD4 C19orf67 C6orf58 DDX53 TRIM60 ZG16 GPR33
MCHR2 DDC FYB1 GUCY1A1 AJM1 CFAP97D1 CBY2 CPHXL IHO1 SRARP H2BK1 PPIAP39 FAM240A PNMA6F CIMIP7 SPI1 DUSP8 RD3 NXPE2 SLC22A25 CACNA1S CIMIP2B MIP CLDN22 CELA2A
GDF9 ASIC5 PRG4 IL16 HNF1B LY6H AP1G1 FCMR TREX2 OR1C1 CIMIP4 CFH PCDHGA4 RANBP3L CLEC4D HMGCS2 GOLGA6A UGT2B17 BPIFB1 TNR FAM177B CST4 AKR1B10 AKR1B15 KCNK9
NGB KIR3DL2 DYTN HLA-DQA2 CHIT1 PRR33 PHACTR3 LY6G6C EOMES PCDHAC2 KCNA4 POU4F1 NKX6-3 PFN3 CD28 SLC38A3 CTSF PENK ZIM2 NT5C1A SYNGR4 ITGB3 PKLR ERAP2 POTEI
GCM1 TBC1D21 DUOXA2 XCR1 ZPLD1 TCN1 NKPD1 HARS2 GCSAML SMCO1 CYP4B1 IGFN1 MC5R GALNT5 SCGB1A1 CEACAM20 ZNF639 CDK20 RASSF1 ZNF814 RAB1A SKIL NME4 MARVELD3 FNDC8
ACTR3B POLR1H SPIRE2 FASTKD4 ARSH DNAJB13 C15orf62 LRWD1 COL11A2 MYH2 UXS1 RAB38 SOX9 PIGO DXO SAP25 WDR46 BMP4 PABPC1L2A RFESD TBC1D7-LOC100130357 IQCJ HEXIM1 ZNF724 ABHD2
SLC24A3 PAPOLA LIFR TLL1 PSMB5 STK16 GTF2IRD2B ZNF214 LMO7 ZNF782 NTF4 RBCK1 SCARF1 SMAD5 SAMD3 C19orf25 SDC3 LSM14A FOXA3 INTS5 ANKFN1

Decreased expression (105):
- PFKFB1 (6-phosphofructo-2-kinase/fructose-2,6-biphosphatase 1)
- CHGB (chromogranin B)
- OVGP1 (oviductal glycoprotein 1)
- TNS1-AS1 (TNS1 antisense RNA 1)
- IDUA (alpha-L-iduronidase)
- TTC16 (tetratricopeptide repeat domain 16)
- LY6K (lymphocyte antigen 6 family member K)
- SH2D6 (SH2 domain containing 6)
- DMRT1 (doublesex and mab-3 related transcription factor 1)
- LDHC (lactate dehydrogenase C)
- GPRC5A (G protein-coupled receptor class C group 5 member A)
- FGF7 (fibroblast growth factor 7)
- LYNX1 (Ly6/neurotoxin 1)
- ARSF (arylsulfatase F)
- CHRNA10 (cholinergic receptor nicotinic alpha 10 subunit)
- BUB1B (BUB1 mitotic checkpoint serine/threonine kinase B)
- SHE (Src homology 2 domain containing E)
- CACYBP (calcyclin binding protein)
- EGFL6 (EGF like domain multiple 6)
- SOX8 (SRY-box transcription factor 8)
- TAFA4 (TAFA chemokine like family member 4)
- ANGPTL8 (angiopoietin like 8)
- RSU1 (Ras suppressor protein 1)
- SLC2A5 (solute carrier family 2 member 5)
- BHLHE41 (basic helix-loop-helix family member e41)
- CLEC6A (C-type lectin domain containing 6A)
- ASIC3 (acid sensing ion channel subunit 3)
- PIWIL1 (piwi like RNA-mediated gene silencing 1)
- CTU1 (cytosolic thiouridylase subunit 1)
- OR2A1 (olfactory receptor family 2 subfamily A member 1)
- ABCC9 (ATP binding cassette subfamily C member 9)
- IRF2-DT (IRF2 divergent transcript)
- HNRNPU (heterogeneous nuclear ribonucleoprotein U)
- KCNK7 (potassium two pore domain channel subfamily K member 7)
- CARD8 (caspase recruitment domain family member 8)
- GH2 (growth hormone 2)
- TEX19 (testis expressed 19)
- DEFB134 (defensin beta 134)
- RFWD3 (ring finger and WD repeat domain 3)
- AMN (amnion associated transmembrane protein)
- PAGE4 (PAGE family member 4)
- EFCAB9 (EF-hand calcium binding domain 9)
- RAB19 (RAB19, member RAS oncogene family)
- RASL11A (RAS like family 11 member A)
- FAT2 (FAT atypical cadherin 2)
- PNMA8C (PNMA family member 8C)
- AMMECR1 (AMMECR nuclear protein 1)
- CSTF2T (cleavage stimulation factor subunit 2 tau variant)
- RSPH1 (radial spoke head component 1)
- GIPR (gastric inhibitory polypeptide receptor)
- PIAS4 (protein inhibitor of activated STAT 4)
- NUCB2 (nucleobindin 2)
- DRP2 (dystrophin related protein 2)
- CD48 (CD48 molecule)
- SNRPG (small nuclear ribonucleoprotein polypeptide G)
- FH (fumarate hydratase)
- DDX41 (DEAD-box helicase 41)
- ZFP82 (ZFP82 zinc finger protein)
- TNFRSF10A (TNF receptor superfamily member 10a)
- NSRP1 (nuclear speckle splicing regulatory protein 1)
- CCDC40 (coiled-coil domain 40 molecular ruler complex subunit)
- HAUS4 (HAUS augmin like complex subunit 4)
- KCTD13 (potassium channel tetramerization domain containing 13)
- WNT9B (Wnt family member 9B)
- PLK5 (polo like kinase 5 (inactive))
- NPAS2 (neuronal PAS domain protein 2)
- MRPL15 (mitochondrial ribosomal protein L15)
- ENHO (energy homeostasis associated)
- GPATCH2 (G-patch domain containing 2)
- KIF1C (kinesin family member 1C)
- RASGRP2 (RAS guanyl releasing protein 2)
- ZNF641 (zinc finger protein 641)
- TTC21A (tetratricopeptide repeat domain 21A)
- FBRS (fibrosin)
- CDK12 (cyclin dependent kinase 12)
- EYA4 (EYA transcriptional coactivator and phosphatase 4)
- C16orf86 (chromosome 16 open reading frame 86)
- EMSY (EMSY transcriptional repressor, BRCA2 interacting)
- MT1M (metallothionein 1M)
- DDX43 (DEAD-box helicase 43)
- HIGD1B (HIG1 hypoxia inducible domain family member 1B)
- ZNF771 (zinc finger protein 771)
- ACTR2 (actin related protein 2)
- DMXL1 (Dmx like 1)
- GLS (glutaminase)
- MEIOC (meiosis specific with coiled-coil domain)
- IL17C (interleukin 17C)
- SERF1A (small EDRK-rich factor 1A)
- ZNF692 (zinc finger protein 692)
- POLD3 (DNA polymerase delta 3, accessory subunit)
- MEN1 (menin 1)
- STAT4 (signal transducer and activator of transcription 4)
- RPS6KL1 (ribosomal protein S6 kinase like 1)
- KLLN (killin, p53 regulated DNA replication inhibitor)
- GSTO2 (glutathione S-transferase omega 2)
- ZNF684 (zinc finger protein 684)
- C11orf58 (chromosome 11 open reading frame 58)
- ANO7 (anoctamin 7)
- MED15 (mediator complex subunit 15)
- ZNF57 (zinc finger protein 57)
- RAB39A (RAB39A, member RAS oncogene family)
- MALRD1 (MAM and LDL receptor class A domain containing 1)
- AP4B1 (adaptor related protein complex 4 subunit beta 1)
- H3C2 (H3 clustered histone 2)
- FAABTP (fatty acid amide binding transmembrane protein)
